Organism: Homo sapiens
Source: Enrichr library LINCS L1000 Chem Pert
Set type: genes differentially expressed after treatment with a drug or compound
Resource: https://clue.io/

Up-regulated or higher (18):
- PELI1 (pellino E3 ubiquitin protein ligase 1)
- SOX4 (SRY-box transcription factor 4)
- TNFSF10 (TNF superfamily member 10)
- PTX3 (pentraxin 3)
- S100A9 (S100 calcium binding protein A9)
- DHRS2 (dehydrogenase/reductase 2)
- PEG10 (paternally expressed 10)
- CEBPD (CCAAT enhancer binding protein delta)
- EGR1 (early growth response 1)
- MTSS1 (MTSS I-BAR domain containing 1)
- DEPP1 (DEPP autophagy regulator 1)
- CPD (carboxypeptidase D)
- TSPAN5 (tetraspanin 5)
- FOLR1 (folate receptor alpha)
- KDM3A (lysine demethylase 3A)
- CTDSP2 (CTD small phosphatase 2)
- DNAJC12 (DnaJ heat shock protein family (Hsp40) member C12)
- TGFBR3 (transforming growth factor beta receptor 3)

Down-regulated or lower (19):
- CAV1 (caveolin 1)
- CAV2 (caveolin 2)
- CDC25A (cell division cycle 25A)
- EFEMP1 (EGF-like fibulin extracellular matrix protein 1)
- FABP1 (fatty acid binding protein 1)
- GATM (glycine amidinotransferase)
- GSTA1 (glutathione S-transferase alpha 1)
- HPGD (15-hydroxyprostaglandin dehydrogenase)
- JCHAIN (joining chain of multimeric IgA and IgM)
- KYNU (kynureninase)
- LUM (lumican)
- MRPS2 (mitochondrial ribosomal protein S2)
- POSTN (periostin)
- RARRES2 (retinoic acid receptor responder 2)
- SERPINE2 (serpin family E member 2)
- SLC3A1 (solute carrier family 3 member 1)
- TPD52 (tumor protein D52)
- TRIB3 (tribbles pseudokinase 3)
- UFM1 (ubiquitin fold modifier 1)

Gene set: LJP006 BT20 3H-AZD-8055-10
